Supplemental, PMC6715751 (Tablesupplemental)
Homo sapiens, Enrichr library Table Mining of CRISPR Studies

Study: PMC6715751
Set type: hits from tables of published CRISPR screens

Genes (9):
EIF4A3 KIF26A PGAM5 PLOD1 POLR2A PSMD7 RRM2 SCD TAF4
